Organism: Homo sapiens
Source: Harmonizome dataset Tahoe Therapeutics Tahoe 100M Perturbation Atlas
Set type: drug perturbation
Association: gene-drug perturbation associations by differential expression of gene following drug perturbation
Measurement: gene expression by RNA-seq

Increased expression (100):
NRG3, IGFBP3, DST, FMN1, SPTBN1, ENO1, FRMD5, PARP14, FLNA, RNF213, STAT1, FN1, LAMB1, HSP90AA1, RUNX1, SP100, HSP90AB1, IFIT3, TM4SF1, XRCC6, SIPA1L1, PPFIBP1, SERPINA3, SRRM2, ICAM1,
AMOTL1, LPP, SFTPA2, INPP5F, MKI67, CD44, IFI44L, MYH9, ZC3HAV1, CALM2, EIF2AK2, SPARC, GALNT2, ETV6, PDE4D, RIGI, TPM3, WWTR1, ST3GAL6, MAML2, FUS, FLNB, OSBPL10, GOLGB1, MSN,
SAMD9, DTX3L, OAS2, PLEC, SYNE2, ASPH, TMTC2, HNRNPU, PLSCR1, HSPA8, MACF1, CTSB, ITGA2, PTK2, IFI16, UBASH3B, FRMD4A, LRMDA, SPATS2L, SOX6, EIF5, HUWE1, SH3KBP1, NFE2L1, IFIH1,
TRIP12, MELTF, CHST11, ZKSCAN1, DDX60L, TOP2A, MAML3, ARID1B, ZBTB20, SET, NLGN1, OAS3, PARP9, HNRNPA2B1, SAMD9L, FHIT, SVIL, NRP2, MACROD2, DCBLD2, UBC, IFIT2, DNAJC5, WARS1, ZBTB38

Decreased expression (100):
- HSPA5 (heat shock protein family A (Hsp70) member 5)
- GBE1 (1,4-alpha-glucan branching enzyme 1)
- VIM (vimentin)
- PPFIA1 (PPFI scaffold protein A1)
- LSAMP (limbic system associated membrane protein)
- IMMP2L (inner mitochondrial membrane peptidase subunit 2)
- SREBF2 (sterol regulatory element binding transcription factor 2)
- PABPC1 (poly(A) binding protein cytoplasmic 1)
- HSP90B1 (heat shock protein 90 beta family member 1)
- SERPINE2 (serpin family E member 2)
- CXCL8 (C-X-C motif chemokine ligand 8)
- GOLGA4 (golgin A4)
- RPL35A (ribosomal protein L35a)
- RPLP1 (ribosomal protein lateral stalk subunit P1)
- MSI2 (musashi RNA binding protein 2)
- FTL (ferritin light chain)
- PMEL (premelanosome protein)
- MT2A (metallothionein 2A)
- EIF1 (eukaryotic translation initiation factor 1)
- SLC39A11 (solute carrier family 39 member 11)
- RBPJ (recombination signal binding protein for immunoglobulin kappa J region)
- RPS3 (ribosomal protein S3)
- RAB7A (RAB7A, member RAS oncogene family)
- GARS1 (glycyl-tRNA synthetase 1)
- ERO1A (endoplasmic reticulum oxidoreductase 1 alpha)
- TMSB10 (thymosin beta 10)
- HMGA1 (high mobility group AT-hook 1)
- RPL23 (ribosomal protein L23)
- TAX1BP1 (Tax1 binding protein 1)
- RABGEF1 (RAB guanine nucleotide exchange factor 1)
- ZCCHC7 (zinc finger CCHC-type containing 7)
- LDHA (lactate dehydrogenase A)
- SQSTM1 (sequestosome 1)
- MAP1LC3B (microtubule associated protein 1 light chain 3 beta)
- NDRG1 (N-myc downstream regulated 1)
- DIP2C (DIP2 acetate--CoA ligase C (putative))
- POTEF (POTE ankyrin domain family member F)
- TSC22D2 (TSC22 domain family member 2)
- RPS23 (ribosomal protein S23)
- DLGAP1 (DLG associated protein 1)
- LOC112694756 (uncharaterized LOC112694756)
- LINGO2 (leucine rich repeat and Ig domain containing 2)
- P4HB (prolyl 4-hydroxylase subunit beta)
- VDAC1 (voltage dependent anion channel 1)
- SLC25A36 (solute carrier family 25 member 36)
- RPS6 (ribosomal protein S6)
- RPS21 (ribosomal protein S21)
- ZFAND3 (zinc finger AN1-type containing 3)
- FNIP1 (folliculin interacting protein 1)
- RPL34 (ribosomal protein L34)
- MORF4L2 (mortality factor 4 like 2)
- RPS13 (ribosomal protein S13)
- FOXO3 (forkhead box O3)
- POU2F1 (POU class 2 homeobox 1)
- UBE2E2 (ubiquitin conjugating enzyme E2 E2)
- SEC24A (SEC24 homolog A, COPII component)
- MAP4 (microtubule associated protein 4)
- ST13 (ST13 Hsp70 interacting protein)
- TKT (transketolase)
- CAMTA1 (calmodulin binding transcription activator 1)
- DDX17 (DEAD-box helicase 17)
- RHOA (ras homolog family member A)
- GNAS (GNAS complex locus)
- GAPDH (glyceraldehyde-3-phosphate dehydrogenase)
- BCAS3 (BCAS3 microtubule associated cell migration factor)
- NAP1L1 (nucleosome assembly protein 1 like 1)
- MON2 (MON2 regulator of endosome-to-Golgi trafficking)
- RB1CC1 (RB1 inducible coiled-coil 1)
- SBF2 (SET binding factor 2)
- TOMM20 (translocase of outer mitochondrial membrane 20)
- COPB2 (coat protein complex I subunit beta 2)
- WDR45B (WD repeat domain 45B)
- RPL11 (ribosomal protein L11)
- CLIP4 (CAP-Gly domain containing linker protein family member 4)
- SCD (stearoyl-CoA desaturase)
- RTN4 (reticulon 4)
- RERE (arginine-glutamic acid dipeptide repeats)
- TFRC (transferrin receptor)
- FBXL2 (F-box and leucine rich repeat protein 2)
- FAM13B (family with sequence similarity 13 member B)
- RAPGEF6 (Rap guanine nucleotide exchange factor 6)
- TPTEP2-CSNK1E (TPTEP2-CSNK1E readthrough)
- SLC25A26 (solute carrier family 25 member 26)
- FILIP1 (filamin A interacting protein 1)
- HERC4 (HECT and RLD domain containing E3 ubiquitin protein ligase 4)
- PGK1 (phosphoglycerate kinase 1)
- BIRC6 (baculoviral IAP repeat containing 6)
- MMAB (metabolism of cobalamin associated B)
- RPS20 (ribosomal protein S20)
- STK10 (serine/threonine kinase 10)
- ACBD3 (acyl-CoA binding domain containing 3)
- RPL28 (ribosomal protein L28)
- RPL32 (ribosomal protein L32)
- HELZ (helicase with zinc finger)
- MAGI3 (membrane associated guanylate kinase, WW and PDZ domain containing 3)
- SNU13 (small nuclear ribonucleoprotein 13)
- COG5 (component of oligomeric golgi complex 5)
- FHIP1A (FHF complex subunit HOOK interacting protein 1A)
- ATXN2 (ataxin 2)
- TTC3 (tetratricopeptide repeat domain 3)

Gene set: Pyridoxine (hydrochloride)_SK-MEL-2
Pyridoxine (hydrochloride) perturbation in SK-MEL-2 cell line (Tahoe Therapeutics)
